LG-100754
Homo sapiens, Enrichr library LINCS L1000 Chem Pert Consensus Sigs

Set type: genes differentially expressed after treatment with a drug or compound
Resource: https://maayanlab.cloud/sigcom-lincs/#/Download

Up-regulated or higher (244):
TAC1, LUM, REG1A, SOX17, SPRY2, IL7R, ADM, CCN3, FBN1, PTCH1, ITK, FOLR1, IFITM1, PLAUR, MPPED2, FXYD3, B3GNT2, GPX4, FOXF1, CLIC5, JUP, P2RX5, PDGFRA, CXCL3, MUC1,
FGF9, ITGAE, STAT4, SLC44A4, PRAME, PLPP2, MAB21L2, MUC13, ASNS, ADAMDEC1, GRIA2, SLC26A3, NR2F1, DDR2, FBN2, GZMA, MEIS1, CLDN7, SCGB2A1, TUBB6, MED7, PTGS2, HBD, TARP, CEBPG,
CSNK1A1, AKR1B1, PLEKHJ1, TIMM9, NEO1, SEMA3C, TPM2, CLC, GPX1, CEACAM6, PLCB1, ELF3, ATF3, GPNMB, TCN1, PRKACB, PLAT, LEFTY1, COG7, CTSW, ZG16, GALNT12, TRAPPC3, UGT2B17, MRPL35,
KRT20, CDH17, CEACAM8, LAMA4, CCNE1, CXCL12, CD96, CCNB1, HOXB7, FBXO11, GAS1, GRWD1, TNFAIP2, ALG8, RCAN1, JCHAIN, DAB2, AOC1, KLRB1, MEIS2, MUC16, CEACAM5, VAMP1, ERBB4, CD2,
ATP2C2, CALML4, SLC6A8, EHF, CEACAM7, EYA2, PTP4A1, CA2, WT1, PPBP, DSG3, SCNN1A, GALNT3, GPA33, PI3, MISP, ITM2C, PRPF4, LEF1, PRKAR2B, CST7, HOXA5, GPI, TOX, PKM,
PRG2, PDLIM1, PCOLCE, POU2AF1, ANK2, NQO1, ZNF552, KRT16, GOLM1, GRAMD2B, MAP2K2, IRF4, DBR1, SLC7A1, SUCLA2, FABP1, CEACAM1, XK, AAGAB, CD69, MMP9, PRR4, SATB2, ATP10B, ATP5F1D,
SST, IGHMBP2, TMEM47, CLEC11A, ESRP1, HEPH, RESF1, MRPL16, GOLGA8A, CALB1, ZEB2, LOX, BPI, ENPP4, DLD, CLDN8, LSM7, KLF5, HTR2B, LCN2, GPR171, TPBG, SRRM2, UQCR11, COX7B,
GREM1, GOLT1B, COL4A5, AP3M2, PODXL, RGS1, SOSTDC1, NDUFS8, SCAMP4, MMP12, TFF3, DEFA4, ISYNA1, LIMA1, COX5B, EVI2A, EBAG9, HERC2, HOXB6, CXCL8, EEF1E1, NOS3, DHRS3, HMG20B, TJP3,
MPO, SI, AUTS2, CCL11, MECOM, HDHD3, CCNF, TPM4, TMPRSS4, LRIG1, INPPL1, MFSD12, MEX3D, HSD11B2, MS4A3, TSC2, WDR18, CHAC1, FPGS, FEM1C, CCNB2, LGALS3BP, SCD5, SLC4A4, HMGCS2,
TGIF1, TPI1, SMC1A, DHRS11, LRRC17, CPA3, TFRC, CTSG, PAK1, NDRG1, CLCA4, RGS4, UQCRFS1, ENO2, HAS2, DCUN1D4, IL2RG, EPB41L1, GATA6

Down-regulated or lower (247):
AACS, ABCD3, ABHD6, ABI1, ACAA1, ACKR1, ACOT9, ACSL1, ACSS3, ADGRG2, ADGRG6, ADIRF, AGPAT5, AKR1A1, AKR1C1, AKR1C2, ALB, ALCAM, ALDH1A1, ALDH2, ANOS1, ANXA5, AOC3, AOX1, APLP2,
APOB, APOD, APOH, AQP1, AQP9, ARG2, ARHGAP12, ARHGAP29, ARHGAP6, ARL5A, ARMCX1, ASGR2, AXL, AZGP1, BBX, BEX1, BHMT2, CAMKK2, CAPG, CASP10, CAV1, CAV2, CCK, CCN1, CCN2,
CD163, CD40, CD93, CD99, CDO1, CES1, CHFR, CHRDL1, CHST15, CLDN5, CLU, COCH, CP, CPB2, CPE, CPM, CREB3L2, CRK, CRYAB, CRYBG1, CSGALNACT1, CST6, CTSH, CTSZ, CUX2,
CX3CR1, CXADR, CYB5A, DCLK1, DDX3Y, DEFB1, DEGS1, DEPP1, DIO1, DIO2, DKK1, DKK4, DPYSL2, DRAM1, DUSP4, DUSP5, DUSP6, ECHDC3, EFNA1, EGR1, EGR3, EIF1AY, ELOVL5, ENDOU, ENPP1,
EPS8, FABP7, FADS1, FASN, FGA, FGG, FHL1, FN1, FXYD2, G0S2, G6PD, GDI2, GLRX, GPX3, GREB1, GSTT1, GUCY1A1, HAL, HLF, HMGCS1, HOPX, HPCAL1, HS2ST1, HSD11B1, HSPB8,
HYAL1, IFNGR2, IFT57, IGFBP1, IL18, INHBB, IRAK3, IRS1, ITIH2, JAK1, KCNJ15, KCNJ16, KDM5D, KIF14, KIF5B, KLF6, KLK5, KRT1, KRT19, KRT2, KRT23, KYNU, L1CAM, LAMA3, LAMC2,
LAP3, LDOC1, LGALS1, LMO3, LPL, LTA4H, MAOA, MAOB, MCAM, MGP, MLH1, MMP7, MSMB, MSMO1, MT1E, MT1M, MZT2A, NBEA, NCF2, NFIB, NPR3, NPY1R, OGFOD3, ORM1, PAPSS1,
PARD3, PCP4, PDE8B, PELI1, PIP, PIPOX, PKP1, PLA1A, PLAAT3, PON3, PRDX1, PTBP2, PXDN, QPCT, RAP1GAP2, RAPGEF2, RBP4, RBPMS, RGS16, RPS4Y1, RTN1, SCAF11, SCUBE2, SERPINA1, SERPINA3,
SERPIND1, SERPINF1, SFTPB, SH2B3, SHB, SHROOM2, SLC1A1, SLC24A3, SNAP25, SORD, SOWAHC, SOX9, SPAG9, SPART, SPINK2, SPOCK1, SQLE, STAG2, TACSTD2, TBC1D9, TF, TFPI, TGFBI, TGFBR3, THBS2,
TIMP4, TM4SF1, TM4SF4, TMEM45A, TMSB15A, TMT1A, TNIP1, TRIM8, TSPAN5, TSPYL5, TUBA1A, USP9Y, VNN1, WAC, WASHC4, WBP1L, WIPI2, XPO7, YME1L1, ZBED2, ZBTB16, ZMYM2
